Gene list: CRCGN014_HEPG2_24H:I01
Species: Homo sapiens
Database: Harmonizome dataset Carcinogenome Chemical Perturbation Carcinogenicity Signatures
Description: tetracycline 40.2 um perturbation at 24 h in HEPG2 (Carcinogenome)
Set type: small molecule perturbation
Association: gene-small molecule perturbation associations by differential expression of gene following small molecule perturbation
Measurement: gene expression by L1000 assay

Increased expression (77):
INPP4B, EIF4EBP1, DDIT4, CNPY3, TRIB3, JADE2, GRB10, INPP1, RBM15B, RPP38, MTHFD2, PCK2, PPARG, E2F2, CIAO3, MBTPS1, ADRB2, LCN2, PHKA1, AARS1, PDGFA, NPDC1, GSTZ1, ARHGEF2, ABL1,
MAP7, PPP1R13B, PHGDH, EXOC5, CCP110, DSG2, PRKCQ, TIMM17B, SRC, ABHD6, SLC75A1, RFNG, PTPN12, YARS1, CLIC4, LPGAT1, BZW2, IPO8, TES, MYC, CDC45, NMU, GFPT1, PROSER1, DIPK1A,
ATF4, RRS1, LYPLA1-TCEA1, HERC6, RRP12, THOC6, TXNRD1, ZMIZ1, GARS1, FKBP5, PSEN1, TRIB1, ABR, HOOK1, EPHA3, DYNC1I2, ZFP69B, CSNK1A1, R3HCC1L, TARS1, SFTPB, EZH2, ZNF589, NUP133, CAB39L,
POGK, PYCR1

Decreased expression (66):
- TCTN1 (tectonic family member 1)
- PLEKHJ1 (pleckstrin homology domain containing J1)
- ALDOC (aldolase, fructose-bisphosphate C)
- CDC20 (cell division cycle 20)
- HMGCR (3-hydroxy-3-methylglutaryl-CoA reductase)
- NUP85 (nucleoporin 85)
- FDFT1 (farnesyl-diphosphate farnesyltransferase 1)
- ACAA1 (acetyl-CoA acyltransferase 1)
- B4GAT1 (beta-1,4-glucuronyltransferase 1)
- LOC124907782 (dual specificity protein phosphatase 22)
- HMGCS1 (3-hydroxy-3-methylglutaryl-CoA synthase 1)
- ZDHHC6 (zDHHC palmitoyltransferase 6)
- CD320 (CD320 molecule)
- SOAT2 (sterol O-acyltransferase 2)
- CTSL (cathepsin L)
- POLE2 (DNA polymerase epsilon 2, accessory subunit)
- ICAM3 (intercellular adhesion molecule 3)
- RFC2 (replication factor C subunit 2)
- MELK (maternal embryonic leucine zipper kinase)
- UBE2C (ubiquitin conjugating enzyme E2 C)
- S100A4 (S100 calcium binding protein A4)
- DCK (deoxycytidine kinase)
- TMEM97 (transmembrane protein 97)
- PSRC1 (proline and serine rich coiled-coil 1)
- PGM1 (phosphoglucomutase 1)
- CDK1 (cyclin dependent kinase 1)
- SUV39H1 (SUV39H1 histone lysine methyltransferase)
- IARS2 (isoleucyl-tRNA synthetase 2, mitochondrial)
- CCNA2 (cyclin A2)
- ZNF274 (zinc finger protein 274)
- DNAJA3 (DnaJ heat shock protein family (Hsp40) member A3)
- LDHD (lactate dehydrogenase D)
- HAT1 (histone acetyltransferase 1)
- OXA1L (OXA1L mitochondrial inner membrane insertase)
- EGF (epidermal growth factor)
- LSM6 (LSM6 homolog, U6 small nuclear RNA and mRNA degradation associated)
- TOP2A (DNA topoisomerase II alpha)
- DUSP11 (dual specificity phosphatase 11)
- GJA1 (gap junction protein alpha 1)
- PCNA (proliferating cell nuclear antigen)
- PGAM4 (phosphoglycerate mutase family member 4)
- STMN1 (stathmin 1)
- CRELD2 (CRELD disulfide isomerase 2)
- BUB1B (BUB1 mitotic checkpoint serine/threonine kinase B)
- CDC25B (cell division cycle 25B)
- NLRP2B (NLR family pyrin domain containing 2B)
- PLK1 (polo like kinase 1)
- PLCB3 (phospholipase C beta 3)
- SELENOW (selenoprotein W)
- CCNB2 (cyclin B2)
- NUCB2 (nucleobindin 2)
- MYBL2 (MYB proto-oncogene like 2)
- IDH1 (isocitrate dehydrogenase (NADP(+)) 1)
- CCNB1 (cyclin B1)
- KCTD2 (potassium channel tetramerization domain containing 2)
- FHL2 (four and a half LIM domains 2)
- HELLS (helicase, lymphoid specific)
- MCM5 (minichromosome maintenance complex component 5)
- BLMH (bleomycin hydrolase)
- CHEK2 (checkpoint kinase 2)
- MAD2L1 (mitotic arrest deficient 2 like 1)
- COL6A3 (collagen type VI alpha 3 chain)
- CDC6 (cell division cycle 6)
- UNC119 (unc-119 lipid binding chaperone)
- AURKB (aurora kinase B)
- TK1 (thymidine kinase 1)
